Compound: levobunolol
Species: Homo sapiens
Database: DSigDB
Evidence: expression signature from Connectivity Map microarrays

Down in MCF7 cells (1):
TAF15

Down in PC3 cells (3):
- APP (amyloid beta precursor protein)
- GRAMD1B (GRAM domain containing 1B)
- RPL37A (ribosomal protein L37a)
